Organism: Homo sapiens
Source: Harmonizome dataset Carcinogenome Chemical Perturbation Carcinogenicity Signatures
Set type: small molecule perturbation
Association: gene-small molecule perturbation associations by differential expression of gene following small molecule perturbation
Measurement: gene expression by L1000 assay

Increased expression (10):
EDEM1, SNX11, MAPKAPK5, S100A4, SGCB, DNMT3A, NXT1, TRIM13, DFFA, HDHD5

Decreased expression (8):
ANXA3, MELK, TM9SF3, HPRT1, VTI1B, TNIP1, ATP6V1D, ATP13A2

Gene set: CRCGN015_MCF10A_48H:H02
3,3'-dimethoxybenzidine.2hcl 33.82 um perturbation at 48 h in MCF10A (Carcinogenome)
